BI-3406_HepG2/C3A
Homo sapiens, Harmonizome dataset Tahoe Therapeutics Tahoe 100M Perturbation Atlas

BI-3406 perturbation in HepG2/C3A cell line (Tahoe Therapeutics)

Set type: drug perturbation
Association: gene-drug perturbation associations by differential expression of gene following drug perturbation
Measurement: gene expression by RNA-seq

Increased expression (100):
AKAP12, IGF2, IGFBP1, SVIL, ITGA2, DCBLD2, ASPH, EEF2, HSP90AB1, RPL3, FAM107B, HMGA1, PDLIM5, HIVEP2, ACSL5, MCL1, CCL20, FAT1, RPL23, APLP2, RACK1, LPP, SPTBN1, FRMD5, GRB10,
MBNL2, PLIN2, NPM1, GCLC, PLEC, TPM3, KYNU, RAB3B, ITGA6, INTS6, FLNA, DSPP, ABTB2, EEF1A1, ITGB1, RPL7, PPP1R15A, HSPA5, CRIM1, ENO1, MYH9, RPS12, PITPNC1, SRRM2, STC2,
OSBPL8, TARS1, HSPA8, ERN1, TRIO, RPL21, BCL2L1, SOX9, PMM2, SYNE1, BNIP3L, IGFBP3, HM13, CSGALNACT2, ZSWIM6, NFE2L1, PTPRN2, TIMP1, HPCAL1, HNRNPA2B1, RASA2, HSP90B1, LAPTM4A, ATXN1, JAG1,
GMDS, NDRG1, RPS7, LIMS1, SLC7A11, SND1, UACA, SLC2A3, EXT1, EGFR, MAPK6, TARDBP, EZR, HYOU1, PKM, RPL4, LAMC1, MAP1B, TMSB10, SHB, DIAPH1, SERPINE2, TPI1, DDX3X, ASAP1

Decreased expression (100):
- SERPINE1 (serpin family E member 1)
- APOB (apolipoprotein B)
- SERPINA1 (serpin family A member 1)
- GPC3 (glypican 3)
- FN1 (fibronectin 1)
- FNDC3B (fibronectin type III domain containing 3B)
- FBF1 (Fas binding factor 1)
- ACSL4 (acyl-CoA synthetase long chain family member 4)
- TPT1 (tumor protein, translationally-controlled 1)
- ELL2 (elongation factor for RNA polymerase II 2)
- LRMDA (leucine rich melanocyte differentiation associated)
- C3 (complement C3)
- APOA2 (apolipoprotein A2)
- TRIM26 (tripartite motif containing 26)
- A2M (alpha-2-macroglobulin)
- ROBO1 (roundabout guidance receptor 1)
- RALGAPA2 (Ral GTPase activating protein catalytic subunit alpha 2)
- EML4 (EMAP like 4)
- JMJD1C (jumonji domain containing 1C)
- GAPDH (glyceraldehyde-3-phosphate dehydrogenase)
- MAN1A1 (mannosidase alpha class 1A member 1)
- RBM39 (RNA binding motif protein 39)
- GPC6 (glypican 6)
- TMEM123 (transmembrane protein 123)
- ITPR2 (inositol 1,4,5-trisphosphate receptor type 2)
- TM4SF1 (transmembrane 4 L six family member 1)
- SOS1 (SOS Ras/Rac guanine nucleotide exchange factor 1)
- PTPRM (protein tyrosine phosphatase receptor type M)
- PTBP3 (polypyrimidine tract binding protein 3)
- VPS54 (VPS54 subunit of GARP complex)
- LMCD1 (LIM and cysteine rich domains 1)
- SCD (stearoyl-CoA desaturase)
- RPS24 (ribosomal protein S24)
- SDC4 (syndecan 4)
- MAP4K4 (mitogen-activated protein kinase kinase kinase kinase 4)
- ZMYND8 (zinc finger MYND-type containing 8)
- CP (ceruloplasmin)
- SERPINA3 (serpin family A member 3)
- EPAS1 (endothelial PAS domain protein 1)
- TFPI (tissue factor pathway inhibitor)
- MDM2 (MDM2 proto-oncogene)
- GNAS (GNAS complex locus)
- UBE2D2 (ubiquitin conjugating enzyme E2 D2)
- MBNL3 (muscleblind like splicing regulator 3)
- ZFAND3 (zinc finger AN1-type containing 3)
- ABCA5 (ATP binding cassette subfamily A member 5)
- GLG1 (golgi glycoprotein 1)
- CFB (complement factor B)
- RPL35A (ribosomal protein L35a)
- PEG3 (paternally expressed 3)
- RERE (arginine-glutamic acid dipeptide repeats)
- PABPC1 (poly(A) binding protein cytoplasmic 1)
- LRRTM4 (leucine rich repeat transmembrane neuronal 4)
- ARID2 (AT-rich interaction domain 2)
- STAU1 (staufen double-stranded RNA binding protein 1)
- BHLHE40 (basic helix-loop-helix family member e40)
- TNFSF14 (TNF superfamily member 14)
- PTTG1IP (PTTG1 interacting protein)
- SOD2 (superoxide dismutase 2)
- QKI (QKI, KH domain containing RNA binding)
- AUH (AU RNA binding methylglutaconyl-CoA hydratase)
- RPS6 (ribosomal protein S6)
- ZNF292 (zinc finger protein 292)
- TF (transferrin)
- AMBP (alpha-1-microglobulin/bikunin precursor)
- KDM3A (lysine demethylase 3A)
- KIAA1958 (KIAA1958)
- IGF1R (insulin like growth factor 1 receptor)
- FOXN3 (forkhead box N3)
- SBF2 (SET binding factor 2)
- PTPRK (protein tyrosine phosphatase receptor type K)
- ARFGEF2 (ARF guanine nucleotide exchange factor 2)
- DDIT4 (DNA damage inducible transcript 4)
- PLA2G2A (phospholipase A2 group IIA)
- APOE (apolipoprotein E)
- FARP1 (FERM, ARH/RhoGEF and pleckstrin domain protein 1)
- RPLP1 (ribosomal protein lateral stalk subunit P1)
- PHF3 (PHD finger protein 3)
- RPS21 (ribosomal protein S21)
- FTL (ferritin light chain)
- TBL1XR1 (TBL1X/Y related 1)
- RPLP0 (ribosomal protein lateral stalk subunit P0)
- ARID4B (AT-rich interaction domain 4B)
- SESTD1 (SEC14 and spectrin domain containing 1)
- PTP4A1 (protein tyrosine phosphatase 4A1)
- RPL34 (ribosomal protein L34)
- MAP3K2 (mitogen-activated protein kinase kinase kinase 2)
- APOA1 (apolipoprotein A1)
- MALT1 (MALT1 paracaspase)
- GRK3 (G protein-coupled receptor kinase 3)
- ITGA1 (integrin subunit alpha 1)
- TLK1 (tousled like kinase 1)
- PTPN12 (protein tyrosine phosphatase non-receptor type 12)
- PTCHD4 (patched domain containing 4)
- MTUS1 (microtubule associated scaffold protein 1)
- NPEPPS (aminopeptidase puromycin sensitive)
- PDGFB (platelet derived growth factor subunit B)
- WAC (WW domain containing adaptor with coiled-coil)
- RLF (RLF zinc finger)
- USP3 (ubiquitin specific peptidase 3)
